Gene set: CPC006 HT29 24H-akt inhibitor x-24.0
Species: Homo sapiens
Database: Enrichr library LINCS L1000 Chem Pert
Set type: genes differentially expressed after treatment with a drug or compound
Resource: https://clue.io/

Up-regulated or higher (93):
- ACO2 (aconitase 2)
- ACSF2 (acyl-CoA synthetase family member 2)
- ADCY9 (adenylate cyclase 9)
- ADH5 (alcohol dehydrogenase 5 (class III), chi polypeptide)
- AKR1C2 (aldo-keto reductase family 1 member C2)
- ALG8 (ALG8 alpha-1,3-glucosyltransferase)
- ANGPT2 (angiopoietin 2)
- ANKRD12 (ankyrin repeat domain 12)
- ARID4B (AT-rich interaction domain 4B)
- ARID5B (AT-rich interaction domain 5B)
- ASRGL1 (asparaginase and isoaspartyl peptidase 1)
- BIRC2 (baculoviral IAP repeat containing 2)
- BTF3P11 (basic transcription factor 3 pseudogene 11)
- C2CD5 (C2 calcium dependent domain containing 5)
- C5 (complement C5)
- CACNB2 (calcium voltage-gated channel auxiliary subunit beta 2)
- CAPN10 (calpain 10)
- CAPN9 (calpain 9)
- CASKIN2 (CASK interacting protein 2)
- CASP10 (caspase 10)
- CASP6 (caspase 6)
- CBLL1 (Cbl proto-oncogene like 1)
- CCDC144A (coiled-coil domain containing 144A)
- CCL25 (C-C motif chemokine ligand 25)
- CCNA2 (cyclin A2)
- CD81 (CD81 molecule)
- CDC45 (cell division cycle 45)
- CDH3 (cadherin 3)
- CDHR1 (cadherin related family member 1)
- CEP76 (centrosomal protein 76)
- CGA (glycoprotein hormones, alpha polypeptide)
- CLN3 (CLN3 lysosomal/endosomal transmembrane protein, battenin)
- CPD (carboxypeptidase D)
- CRTC3 (CREB regulated transcription coactivator 3)
- CTRB2 (chymotrypsinogen B2)
- CTSE (cathepsin E)
- DCAF10 (DDB1 and CUL4 associated factor 10)
- DCAF11 (DDB1 and CUL4 associated factor 11)
- DNMT3L (DNA methyltransferase 3 like)
- DSG2 (desmoglein 2)
- DUSP22 (dual specificity phosphatase 22)
- DYNC1LI2 (dynein cytoplasmic 1 light intermediate chain 2)
- EDAR (ectodysplasin A receptor)
- EP300 (EP300 lysine acetyltransferase)
- ERLIN1 (ER lipid raft associated 1)
- ETV2 (ETS variant transcription factor 2)
- FAM182B (family with sequence similarity 182 member B)
- FAM53C (family with sequence similarity 53 member C)
- FBXO11 (F-box protein 11)
- FOXM1 (forkhead box M1)
- FOXN3 (forkhead box N3)
- FRMPD1 (FERM and PDZ domain containing 1)
- FRZB (frizzled related protein)
- GCLC (glutamate-cysteine ligase catalytic subunit)
- GET3 (guided entry of tail-anchored proteins factor 3, ATPase)
- GHR (growth hormone receptor)
- GPER1 (G protein-coupled estrogen receptor 1)
- GTF2H2B (general transcription factor IIH subunit 2B (pseudogene))
- GTF2H3 (general transcription factor IIH subunit 3)
- HESX1 (HESX homeobox 1)
- HIGD1B (HIG1 hypoxia inducible domain family member 1B)
- HIGD2A (HIG1 hypoxia inducible domain family member 2A)
- IGF1R (insulin like growth factor 1 receptor)
- IGHM (immunoglobulin heavy constant mu)
- ITGA7 (integrin subunit alpha 7)
- ITGB5 (integrin subunit beta 5)
- JUN (Jun proto-oncogene, AP-1 transcription factor subunit)
- KCNJ5 (potassium inwardly rectifying channel subfamily J member 5)
- KRT84 (keratin 84)
- NOTCH1 (notch receptor 1)
- NR0B2 (nuclear receptor subfamily 0 group B member 2)
- PLCE1 (phospholipase C epsilon 1)
- PLS1 (plastin 1)
- PROS1 (protein S)
- PRPF4 (pre-mRNA splicing tri-snRNP complex factor PRPF4)
- RETSAT (retinol saturase)
- RPAIN (RPA interacting protein)
- RPL28 (ribosomal protein L28)
- SDHAF3 (succinate dehydrogenase complex assembly factor 3)
- SMC1A (structural maintenance of chromosomes 1A)
- SNCA (synuclein alpha)
- SPAG7 (sperm associated antigen 7)
- SPATA6 (spermatogenesis associated 6)
- TBC1D1 (TBC1 domain family member 1)
- TCP11L1 (t-complex 11 like 1)
- TRAP1 (TNF receptor associated protein 1)
- TRIM13 (tripartite motif containing 13)
- TRPV6 (transient receptor potential cation channel subfamily V member 6)
- ULK2 (unc-51 like autophagy activating kinase 2)
- ZNF783 (zinc finger protein 783)
- ZNF79 (zinc finger protein 79)
- ZNHIT2 (zinc finger HIT-type containing 2)
- ZNHIT6 (zinc finger HIT-type containing 6)

Down-regulated or lower (106):
KHDC4, B3GAT3, CNN3, DAXX, HUWE1, ARL1, PRKCD, GPRC5B, ANKHD1, CHI3L1, TXNL4B, TNIP1, NCK2, QTMAN, AMD1, DEPDC5, COBLL1, DPP6, TBX19, FOLH1, WNT6, ADCY1, DTNA, ESRRA, LDAH,
CCPG1, H2AC6, PCMT1, TMEM242, ALAD, GNAS, SMC4, EED, ATP6V1D, ADGRE3, CNGB3, CBS, ANXA3, BDH1, LAGE3, FBXO9, LPGAT1, CD53, DACH1, BUB1B, EXOSC2, CD58, GPX7, CNOT4, KIF14,
AURKA, CFLAR, RAB11B, PAICS, CHD9, CTTN, ADAM3A, HROB, EXT2, IARS2, VGLL4, EIF2B1, CLUL1, GUCY1A2, COX5B, SLC37A4, CD2, E2F3, NPC1, HMGCS1, FLJ11292, CNPY2, RXYLT1, AMH, CDC16,
C6, ADRB2, CD84, ANKLE2, RAI14, DNAI1, PRKACA, HAL, ASTN1, GGTLC2, CCNF, STAT5B, RPN1, GP2, CABIN1, C8orf44, BDH2, GCNT3, GABPB1, CHD7, HAMP, CLSTN1, ATP2A3, ARSJ, ACRV1,
BZW1, HFE, DOT1L, CPD, CSN1S1, AGFG2
